QRFPR knockdown 96h HEPG2
Homo sapiens, Enrichr library L1000 Kinase and GPCR Perturbations

Set type: genes differentially expressed after knockdown, knockout, mutation or overexpression of the named gene
Resource: https://clue.io/

Up-regulated or higher (300):
ABL2, ACE, ACLY, ACTB, ACTL7A, ADAMTSL2, ADCYAP1R1, ADGRL3, AFDN, AKAP4, ALDH7A1, ALPK1, ANAPC2, ANP32CP, APRT, ARHGAP25, ARHGAP28, ARR3, ARSD, ATP10A, ATP1A2, AVPR2, BAZ2B, BCL7C, BIN3-IT1,
BOLA1, BPHL, CACNA1E, CARD10, CCAR2, CCDC177, CCDC40, CCDC92, CCIN, CCL17, CCL24, CCNP, CDKL5, CDKN2A-AS1, CDX4, CES1P1, CHAF1B, CHRNA4, CHRNE, CIAO3, CLDN11, CORT, CPN2, CRB1, CRHR2,
DAAM1, DCK, DDR1-DT, DDX52, DECR1, DIPK2B, DNAAF11, DNAJA3, DNAL4, DOC2B, DPAGT1, DTX3, DUS2, DUX4L8, EFCC1, EFR3B, EHMT1, ELOA2, ENOSF1, ENTPD1, ENTPD5, EPM2A, ERC2-IT1, EXOC7, FAAH,
FAM182A, FAM182B, FAM215A, FAM3A, FASTKD3, FBN2, FGF8, FN3K, FNDC8, FSCN2, GALR2, GBX2, GDF15, GFOD2, GFRA1, GIPR, GK, GLI2, GLP1R, GNPTAB, GOLGA2P5, GPR17, GPR21, GPR37L1, GPR4,
GPR68, GRIK1, GRIP1, GRK4, GRM3, GRM4, GRM5, GSC2, H2BC11, H4C7, HCN2, HCRTR1, HLA-DRB4, HOXA3, HOXB8, HSD17B3, HTR1A, ICAM3, IFT38, IMPDH2, INSL6, ITGA9, ITGB2, KANK3, KCNA6,
KCNB2, KIF5C, KIR3DL1, KLF13, KLHL12, KLHL35, KLHL4, KLK14, KLK15, KRTAP2-4, LAMA1, LBX1, LCT, LGALS2, LHX5, LILRA1, LILRB2, LIMK1, LIPG, LOC100507164, LOC80054, LRRC3, MAP4K5, MAPK4, MBL1P,
MKNK1, MLH3, MLLT1, MRPS16, MTRF1, MYCN, MYO7B, MYO9B, NBR2, NECTIN1, NECTIN2, NEK7, NEUROG2, NF1, NLGN3, NRXN1, NTRK1, NUP188, ODF2, OVOL2, P2RX1, PAK5, PAPOLB, PBOV1, PCDHA5,
PCDHA6, PCDHGA11, PCDHGA8, PDX1, PEX16, PHF7, PIEZO2, PIP4K2B, PLA2G4A, PLCB2, PLP1, PLXNA2, POLDIP2, POU3F2, POU6F2, PPIL6, PPP1R37, PPP1R8, PRKN, PRM1, PRMT7, PROZ, PRRG3, PSMB2, PSMC3IP,
PTH, PTPN6, PUM1, PYCARD, PYY, RAD52, RAP1GDS1, RARG, RARRES2, RAVER2, RBBP9, RBM10, RBM25, REC8, REG1CP, RFX1, RHO, RNASE1, RNF31, RNPS1, RPAIN, RPL10L, RPL23AP53, RUFY1, RXFP3,
RYK, SCARB1, SELPLG, SEMA4G, SEPTIN6, SERGEF, SERPINI2, SFI1, SHANK1, SIGLEC8, SIM1, SLC12A4, SLC18A3, SLC26A1, SLC50A1, SLC6A11, SLC6A7, SLIT3, SMR3A, SMUG1, SOX14, SOX18, SPIDR, SPIN2A, SPTLC3,
SRP54, SRY, SSTR5, ST3GAL4, ST6GALNAC2, STUB1, SUV39H2, TACR1, TAF1, TAF7L, TAPT1, TBX10, TCF3, TECTA, TEF, TEFM, THRA, TIAM2, TLE6, TLX2, TMEM143, TMSB4Y, TNNI3K, TRBV10-2, TREM2,
TREML2, TSR3, TSSK2, TTC38, TTTY2, TUT1, UBA1, UBA5, UNKL, VCAM1, VENTX, VWA7, WASF2, WIZ, WNT8B, WSCD2, XRCC4, ZNF324B, ZNF440, ZNF471, ZNF667, ZNF711, ZNF771, ZNRF4, ZSCAN2

Down-regulated or lower (300):
LIMD1, LINC01565, RPL29, IFNA16, GLB1, GVINP1, IFNA7, STAT2, DDX24, SLC16A7, RPS27A, CADPS, ZNF208, KRT4, TIGD6, KRT38, SLC35B1, FAM224A, ARL4D, SLC39A6, CATR1, LAMP1, GUCY1B2, RPL27, CRH,
RFPL1, ZWILCH, CTF1, ISCU, FABP2, WRNIP1, RAB5A, ASB4, PSG3, TMEM184C, ART3, EPB41, FAIM, KRTAP9-9, CHIA, GPA33, ZNF355P, GDF11, ALDH3B1, PMS2P2, TNMD, TRGV5, VENTXP1, CNKSR2, CDIPT,
ZBTB6, CD160, OASL, SLC2A1, STK24, TAS2R14, NUP107, TMEM41B, ANKH, PRPF19, PYGB, AVPI1, RRP15, SRF, PTTG3P, LOC730101, SCO2, IL23A, SLC15A2, IDI2-AS1, CLDN4, ANGPTL7, FXR2, TIMELESS, KDM4C,
LOC389906, TEX10, SLC5A12, SLC6A6, SETD1B, SLC25A14, RPS13, RBL1, SLC25A21, PAQR5, CDH8, PDE6H, KARS1, SIDT2, ZNF358, OSBPL10, OR7E87P, DROSHA, ZNF3, SEL1L, ABCC10, ZAP70, CLCN3, CDC42BPA, ALOXE3,
BCOR, RNF32, BMPR2, RTL8C, GCM2, AVL9, RARS2, STOML1, MRPS34, ROR1, FOLR1, ARMCX4, OGG1, GNS, COL19A1, CCDC144A, FAM66D, SDK2, RPL30, ATP5MG, H4C6, SRP72, IFNA8, ADAMTS1, ZNF267,
UGGT1, EIF3G, RPS24, VSIG10, RHOBTB3, NUCB1, EPHA5, HMGB1, KNL1, DNMT3B, KRT84, MRPL40, VPS51, CLOCK, KRT81, TBX19, SSX7, MUC5AC, ADPRM, IL5, UPK1A, SYNGR1, HMGN5, TMCO1, CLTB,
LIN7C, COX8A, ZNF674, PDK4, PLCD1, GRM8, IMPG1, STAG2, ADCY1, PRKACG, PPP1R11, CLCA3P, DNTTIP2, CDK19, TLCD3A, LEMD3, ADAP1, ATP8B4, PAXIP1, PAPOLG, TAX1BP1, PVR, TEX12, CHEK2, SULT4A1,
UBOX5, IL4, DIAPH2, GAL3ST1, PI4K2A, TPT1, HRH4, RPS4X, RPL12, PSMD1, KANK1, LGALS3BP, ITSN2, CCDC9, IL5RA, MTDH, PTPRF, MBNL1, SMPD1, CCND3, GRN, FASTKD2, BTN2A2, SATB1, PIGB,
MED8, GTF2A2, RPL7, NRDC, MICAL3, SMC6, EPN2, H2AP, MGAM, SAGE1, SKIL, COIL, APPBP2, EDEM1, ATP2B4, HIVEP1, KLRD1, PFKM, HSPA8, PPL, PAX5, CNTNAP2, TAF10, GTF2F1, ARL4C,
GPR35, POLR1F, HUNK, KLRK1, ADRA2A, GRIP2, PDC, COX10, IST1, LZTR1, PTGES3, MYT1L, MSH6, MYO1A, RADX, DXO, CAMK2G, HTR6, SPEN, ANXA7, KCNJ14, OR1A1, KDELR2, IL12B, DLEU2,
MCM6, RPN2, GPR85, USP19, TXK, LIF, NUCKS1, CYP2A6, MIA2, ATP6V1E1, RPL21, RGS7, TBL1Y, DNM2, SEC24C, PPIA, SLC6A15, KAT5, AFTPH, RPS3, KCNH1, UXS1, TMPRSS15, ZMIZ2, ZNF318,
RBM17, HIGD2A, PGRMC1, S100A14, SLC25A23, SLCO1B3, EMC3, ACTR1B, MEP1A, PTGDR2, JPH2, RAE1, ADD2, YBX2, LARP6, AP4E1, AGFG1, HDAC9, CHRNA9, USP53, PARP6, TCL1B, CDH15, N4BP2L1, SLC4A7
